Organism: Mus musculus
Source: LncRNA2Target, expression changes after lncRNA knockdown or overexpression

Genes that go up (1):
- Prss22 (serine protease 22)

Genes that go down (1):
Tmod2

Experiment: linc1368 experiment 85
